Gene list: DC-39-CT52_1uM
Species: Homo sapiens
Database: Harmonizome dataset NIBR DRUG-seq U2OS MoA Box Gene Expression Profiles
Description: Dose=1uM (Novartis)
Set type: drug perturbation
Association: gene-drug perturbation associations by differential expression of gene following drug perturbation
Measurement: gene expression by RNA-seq

Increased expression (8):
- PPDPF (pancreatic progenitor cell differentiation and proliferation factor)
- RPL27A (ribosomal protein L27a)
- RPS29 (ribosomal protein S29)
- TIMM8B (translocase of inner mitochondrial membrane 8 homolog B)
- TNNT1 (troponin T1, slow skeletal type)
- SNU13 (small nuclear ribonucleoprotein 13)
- RPL12 (ribosomal protein L12)
- RPS21 (ribosomal protein S21)
